Set: Mevastatin-1200 mg/kg in CMC-Rat-Skeletal muscle-3d
Species: Rattus norvegicus
Database: Enrichr library DrugMatrix
Set type: genes differentially expressed in rat or human cells and tissues after a compound
Resource: https://ntp.niehs.nih.gov/drugmatrix/

Up-regulated or higher (306):
Abcf2, Abra, Acaa2, Acadm, Acads, Ackr3, Acsl1, Actn3, Actr10, Adamts1, Adipor2, Afg3l2, Agl, Akap17a, Amfr, Ampd1, Anapc11, Anapc5, Ankrd9, Arhgap18, Arrdc2, Asb8, Atg101, Atp5f1a, Atp5f1c,
Atp5mc2, Atp5mf, Atp5pb, Atp5po, Babam1, Babam2, Bag1, Bag3, Bckdk, Bhlhe41, Bpgm, Bri3, Btbd1, Btg2, C1qbp, Ca3, Card19, Ccng1, Ccni, Cd36, Cdc42, Cdkn1a, Ceacam9, Cebpd, Chac1,
Chchd3, Chmp5, Cisd1, Cisd3, Ckm, Clpx, Cnppd1, Coa5, Commd9, Cops9, Coq10a, Cox5a, Cox6a2, Cox7a2l, Cox7b, Cpt1b, Crat, Crem, Crot, Cryab, Cs, Csde1, Csrp3, Cycs, Cyp1a1,
Ddit4l, Decr1, Depp1, Dgat2, Dgcr6, Ece1, Echs1, Eci3, Egln1, Eif3h, Eif4ebp1, Eif5, Emc2, Emc3, Enc1, Etfb, Etnk1, Ets2, Fabp4, Fahd2a, Fam120a, Fam53a, Fbxw5, Fgl2, Fh,
Fhl1, Fitm1, Fmc1, Fos, Fth1, G0s2, Gadd45a, Gem, Gja1, Glul, Gnpat, Gpc1, Gpcpd1, Gpha2, Gpihbp1, Gripap1, Gyg1, Hadhb, Hbs1l, Hibadh, Hikeshi, Hnrnpf, Hnrnpm, Idh3a, Ifngr1,
Ifrd1, Il15, Inpp5b, Irf2bpl, Irf7, Isca1, Ivd, Jtb, Junb, Kars1, Kat2b, Kcna2, Klf4, Klf9, Klhl41, Kpna3, Lage3, Lamtor4, Lmcd1, Luc7l2, Lynx1, Mcee, Mdh1, Mfn1, Micos10,
Micu2, Mlycd, Mpc1, Mrpl28, Mrpl54, Mrps15, Mustn1, Mybpc1, Myl11, Myl3, Nap1l4, Ndufa10l1, Ndufa3, Ndufb10, Ndufb5, Ndufb7, Ndufs7, Ndufv2, Nek7, Cbfb, Nnt, Nomo1, Npm1, Nudt3, Nudt4,
Ola1, Optn, Pacc1, Park7, Pccb, Pde4b, Pde4dip, Pdk4, Pdlim3, Pfkfb1, Pfkm, Pgap6, Pgp, Phb2, Phlda3, Pitrm1, Pkig, Plcg1, Plekhf1, Plpbp, Plpp7, Pmpca, Pnpla2, Polr2f, Postn,
Ppp1r3c, Ppp2cb, Prps1, Psmb3, Psmb7, Psmc5, Psmd11, Psmd2, Psme2, Psme4, Ptgr2, Ptp4a3, Rab21, Rangrf, Retsat, Rex1bd, Rgs2, Rita1, Rmnd5a, Rnase4, Rnf139, Rnf7, Rpl10a, Rpl21, Rpl23,
Rpl39, Rps20, Rps6, Rraga, Rrp7a, Sae1, Samm50, Sar1b, Scp2, Sdcbp, Sdhb, Sdhd, Selenow, Sesn1, Sik1, Six1, Slc25a20, Slc25a25, Slc25a3, Slc25a30, Slc25a4, Slc38a2, Slc4a1ap, Slc7a12, Sln,
Sparc, Srsf5, St3gal6, Stac3, Stat3, Stk10, Stmp1, Suclg1, Tcea3, Tcp1, Tcp11l2, Tfb2m, Thbs4, Timm13, Tle5, Tln2, Tmem134, Tmem141, Tmem252, Tmem38b, Tmem43, Tmem65, Tnfaip1, Tnfsf12, Tob2,
Tor1aip1, Tpm1, Trim63, Tsc22d1, Tsc22d3, Tspan3, Tspan8, Txlnb, Txnip, Ube2b, Ube2g1, Ube2g2, Uckl1, Ucp3, Uqcrc2, Urod, Usp2, Vamp5, Vdac2, Vegfa, Vps51, Wbp1l, Wdr13, Wsb2, Xpo7,
Ybx1, Zfp110, Zfp330, Zfp36, Zfp638, Zmat2

Down-regulated or lower (294):
Itga7, Marchf6, Ghdc, Inhbe, Msrb1, Nptxr, Eif2s1, Cul3, Ssr2, Nexn, Smad5, Snrnp27, Mfge8, Tnc, Tnfrsf12a, Fbxw11, Smtnl2, S100a4, Tjap1, Ndufb8, Gamt, Kmt5c, Acsl4, Cstb, Copb2,
Clcn1, Faap24, Dnaja2, Lrp1, Orai1, Timm10, Pklr, Pts, Myot, Asic3, RGD1561181, Ndufb11, Cacna2d1, Cav1, Ssc4d, Hspe1, Akap4, Mybpc2, Araf, Nrep, Hprt1, Baat, Glod5, Ppp3r1, Pabir1,
Serbp1, Id3, Fmod, Prxl2b, P4hb, Larp4b, Eif2s2, Ppp3ca, Ltbp4, Mdh2, Igfbp5, Cxxc5, Wbp2, Tppp3, Ldhal1, Tsc22d4, Rpl32, Smndc1, Hadh, Dynll1, Pnrc1, Mybph, Zfp36l1, Kmt5a, Hmgn3,
Tagln, Cavin2, Gadd45gip1, Nfib, Dyrk2, Hspa5, Ccdc47, Col5a1, Bzw1, Tbca, Tubb4b, Serf2, Dusp8, Ywhag, Capn3, Psmd3, Lum, Lzts2, Mmp2, Dab2ip, Macrod1, Dusp7, Alpk3, Scoc, Marcks,
Phkg1, Pcolce, Nlgn2, Slc37a4, Esd, Mbd3, Srsf11, Spon2, Hrg, Selenof, Tfrc, Txn1, Top1, Cox14, Ddx1, Rpl10, Col1a1, Rcan2, Pgk1, Mast4, Hspb7, Capn15, Rps10, Arl6ip5, Tpm2,
Myf6, LOC100125365, Adgre5, Rufy1, Tceal9, Myh9, Hrc, Mrps7, Hand1, Gdi2, Map3k12, Flna, Tmem109, Wdr77, Mrpl41, Iqsec2, Adora3, Dhrs7c, Cacnb1, Stbd1, Mrpl9, Cavin1, Rnf10, Nme2, Dync1li2,
Chst10, Atp1b1, Actn2, Kmt2b, Eln, Arid2, Rad23b, Canx, Zeb1, Src, Septin4, Zdhhc4, Acsl3, Akr1b1, Adsl, Ankrd52, Mgat3, Golga4, Hhatl, Pfdn1, Ryr1, Xirp1, Pecr, Rps3a, C18h18orf32,
Rab29, Tmed7, Smarcd3, Trir, Puf60, Aoc3, RGD1563521, Dennd5a, Tagln2, Sox18, Hspa8, Ndufaf8, Klhl5, Snx3, Rab5if, Tpt1, Rpsa, Arf5, Cand2, Rtl8a, Hspb6, Slc16a3, Ugp2, Rpl6, Dot1l,
Obscn, Zfhx4, Vdac3, Atp5mc3, Atp5mc1, Ddx6, Col6a3, Ppa1, Plec, Tubb5, Cnot8, Jun, Gsta2, Tns1, Ctbp1, Cox8b, Sec11a, Bgn, Gspt1, Tcf4, Hmga2, Vim, Psma1, Trim28, Sfrp2,
Mrps5, Ldb3, Hopx, Tardbp, Abi3bp, Mag, Tuba1b, Itgb1bp2, Rps17, Ppp1r9b, Rnasek, Scn4a, Ppm1a, Mrps18b, Myadml2, Sert1, Tpm4, Med1, Mat2b, Bzw2, Foxa3, Myadm, Bin1, Banf1, Tigar,
Pacsin3, Rps11, Kiaa1191, Mrpl15, Nedd4, Prph, Hacd1, Hspb8, Rtn2, Pmp22, Tnni2, Tmod1, Entrep1, Sncg, Tmod4, Mrpl43, Pmm2, Map2k1, S100a16, Alb, Col14a1, Ibsp, Ndufa5, Popdc2, Ybx3,
Ttc1, Arf4, Apln, Bsg, Aqp4, Timm21, Casq1, Stt3b, Tacr1, Trim72, Plbd2, Nisch, Kcnt1, Rarres2, Wdr1, Dnpep, Rps19, Dynll2, Sars1
